Gene list: STAU1 DELETION human GSE6679 sample 83
Species: Homo sapiens
Database: Enrichr library Gene Perturbations from GEO
Study: GSE6679
Set type: genes differentially expressed after knockdown, knockout, mutation or overexpression of the named gene
Resource: http://www.ncbi.nlm.nih.gov/geo/

Up-regulated or higher (272):
ACTB, ACTC1, ACTG1, ACTN1, ACTR3, AKR1B1, ALDH18A1, ALDH9A1, AMIGO2, ANLN, ANP32B, ANXA3, ARPC1A, ARPC1B, ARPC2, ATIC, ATXN10, BANF1, BTBD1, BZW2, C12orf75, CAPN2, CAPZA2, CAST, CAV1,
CCN1, CCNB1, CCT2, CCT3, CCT4, CCT5, CCT6A, CCT7, CCT8, CDC20, CDH2, CDK4, CDKN3, CENPW, CFL1, CHCHD1, CKS1B, CKS2, CLIC1, COL3A1, COL4A1, CRYZ, CYTOR, DARS1, DDX39B,
DEK, DNAJA1, DPYSL2, DROSHA, DUT, EEF1A1, EEF1A1P9, EEF1B2, EFEMP1, EFR3A, EIF3E, EIF4A1, EIF4A2, EIF4A3, ENO1, EPS8, ESD, ETFA, FABP5, FBL, FLNA, FN1, GALNT1, GAPDH, GDI2,
GGH, GJA1, GLO1, GMNN, GNL2, GPX1, H2AZ1, H3-3B, H3P6, H4C3, HDAC1, HMGB1, HMGB3, HMGN1, HMGN2, HMGN3, HMMR, HNRNPA2B1, HNRNPA3, HNRNPAB, HNRNPM, HPRT1, HSP90AA1, HSP90AB1, HSPA4,
HSPA8, HSPB1, HSPE1, HSPH1, IARS1, IER3, IL7R, ILF2, INTS13, ISG15, ISOC1, ITGAV, KIF20A, KIF4A, KRT17, KRT18, KRT8, LAP3, LBR, LGALS1, LIMA1, LIN7C, LOC100505937, LYPLA1, MAD2L1,
MAIP1, MARCKS, MARCKSL1, MELK, MEST, METAP1, MIR1244-3, MRPL17, MRPL3, MRPS21, MRPS30, MSN, MTHFD1, MTPN, MYC, MYL9, MYO1B, NAA50, NACA, NAE1, NAP1L1, NBPF15, NDUFA12, NDUFA13, NDUFB9,
NDUFS5, NDUFS6, NEFH, NME1, NME1-NME2, NOC3L, NOL11, NONO, NOP58, NSUN2, NUCKS1, NUP155, NUSAP1, OAT, ODC1, OXCT1, PARK7, PARP1, PBK, PCLAF, PDLIM1, PDZD11, PEBP1, PFN1, PHB2,
PLS3, PPIA, PPID, PPP1CA, PPP1CC, PRDX4, PRKAR1A, PRPS2, PSMA4, PTGES3, PTMA, PTMAP5, PTTG1, PYGL, RAN, RBMX, RHOA, RNF20, RPL12, RPL19, RPL24, RPL35, RPL39, RPL41, RPL8,
RPS17, RPS2, RPS20, RPS24, RPS27L, RRM1, RRM2, RUMY4, RYK, S100A2, S100A4, SDC4, SDCBP, SET, SETP4, SF3A3, SFN, SLC25A32, SLC25A5, SLPI, SMIM15, SMS, SNRPB, SNRPE, SNRPG,
SPDL1, SPOCK1, SRRM1, SRSF1, SRSF2, STIP1, SUB1, SYNCRIP, TAGLN, TAGLN2, TBCA, TCERG1, TFPI2, TGFB1I1, THAP12, THBS1, TIMP1, TMBIM4, TMEM126A, TMSB10, TMSB4X, TPI1, TPM1, TPT1, TPX2,
TRMT5, TUBA1B, TUBA1C, TUBA4A, TUBB, TUBB3, TUBB4B, TYMS, UBA2, UBB, UBE2E1, UBE2E3, UHRF1, UNG, VDAC3, VIM, XRCC5, YWHAQ, YWHAZ, ZFAS1, ZNG1A, ZWINT

Down-regulated or lower (328):
TXNDC12, ATP5MK, GNG5, ATP6V0E1, CD83, H2BC12L, SDHAP1, SERINC1, DEGS1, SNX7, TMEM45A, PSMB6, RNF149, SEC22B, TNFRSF1A, HIGD1A, TNFRSF12A, ACSL3, IFT20, EIF1AX, SURF4, MANF, C12orf57, NDUFAB1, OLFM1,
GTF3A, AKR1C3, STARD7, NPTN, SDHA, ELOVL1, RPS27A, PDHB, UQCR10, SIGMAR1, IDH1, MET, THY1, PGRMC1, EIF3H, PSMB5, NDUFAF3, ANXA1, MLLT11, NRAS, CHMP5, FHL2, EIF1, IGSF10, TMA7,
CPS1, DAP, SHC1, ADGRE5, C19orf53, STRA13, RNF182, FTH1, MRPL10, CBR1, BZW1, TNFRSF10B, SELENOK, PPIB, DAB2, PRDX1, HPCAL1, CKAP4, TOMM7, DNAJC1, WDR45B, MT-ND2, TMBIM6, MAPK6, PTDSS1,
LOC100505584, UGT8, MT-ND6, SGK1, HERPUD1, GLRX2, PMP22, MORF4L1, PSAP, TMED9, BASP1, RPL26, COX7A2L, PCNP, ATP5F1A, PPIL1, AVPI1, NEK7, FAU, DANCR, TMEM64, VKORC1, PODXL, RPS5, YWHAG,
MT-ND3, GALNT2, ATG101, GCLM, SLC39A6, TMEM138, AHCY, SLC1A5, RHOBTB3, PLAGL1, CTSL, QARS, MAMDC2, GOLPH3, POLR2L, TXNRD1, MT2A, SLC16A3, LAMTOR5, PSMD14, SELENOF, RAB5IF, STC2, CDIPT, LRP11,
MTCH1, ADGRG1, UQCRH, JTB, SLC38A1, CA5A, ATP5MJ, ATP5MF, SCD, CCNC, FKBP14, SLC7A5, IFRD1, H2BC12, DCTN6, TNFRSF11B, SSR3, GPX4, RPL9, CTNNA1, RSPO3, OSTC, SLC25A3, PDHX, CHMP1B,
SSR2, GABARAP, S100A11, PLA2G4A, S100A10, CD63, ABHD3, EIF4G1, GHITM, PLOD2, PCMT1, P4HB, JPT1, WFDC1, MRPL20, DSTN, ATP6V1E1, MFSD1, SNRNP27, COXFA4, GABARAPL3, SSR1, CMC2, RTN4, STUB1,
MT-CO1, CCDC47, CANX, TMEM9, MORF4, GPRC5A, SNHG6, HINT1, ATP6V0B, ATP5PF, UBA52, CREG1, LSM1, ATP6V1F, SEC11A, MT-ATP6, UBC, NR2F1, PSAT1, MORF4L2, LCLAT1, DPM1, MT-CO2, COA6, GSTP1,
SNRPD3, NHERF1, SLC3A2, SYPL1, MGAT4B, AKR1C1, RPL13AP6, TM4SF1, LINC00473, COASY, RNASEK, ACKR3, TMX2, TRIM16, GOLT1B, VAMP3, MT1HL1, OST4, DHCR24, SLC43A3, CBFB, PTTG1IP, MT1X, SLC9A6, MSMO1,
SLC25A6, CDKN1B, CALU, PON2, CA12, NDUFB1, PAICS, NEDD8, MT-CO3, CCN2, PFKM, SRD5A1, GNG10, DCAF6, PFN2, TALDO1, PTP4A1, HTRA1, BTBD3, RAP1B, CNIH1, IGFBP4, COX6C, MRPS34, STAU1,
ARMCX6, FAT1, RTRAF, ACLY, TFPI, RCN2, GPX8, SELENOS, CLU, ERP29, CMBL, TIMP2, MGST1, KDELR2, SH3BP5, TXNIP, REEP5, ARL6IP5, MIF, CD55, EMC7, RPS29, PSMG1, HSPA5, TSPO,
ASPH, TUBA1A, CRIM1, TGFBI, STOM, FAM174A, GLA, GTF3C6, ATP1B1, LTAP1, UBE2S, CEBPB, SMOC1, RCN1, RPS14P3, PPP1CB, VDAC2, MRPL36, FTL, TRMT112, AUP1, SERPINH1, ARMCX2, C1QBP, RPL13A,
BOD1, TMEM69, SOD1, ATF4, TOB1, OAZ1, SHOC2, TKT, MT1E, MARCHF6, NGRN, CD59, G6PD, TMEM14B, CD24, DYNLL1, KDELR3, ORMDL2, LAPTM4A, PSMB4, SPCS1, EPHX1, EIF3L, NQO2, FSTL1,
RAD51AP1, ATP6V1G1, UBE2M
